BRD-K93123848_RAF 265_A549_24_h_0.12_um
Homo sapiens, Harmonizome dataset LINCS L1000 CMAP Signatures of Differentially Expressed Genes for Small Molecules

Set type: small molecule perturbation
Association: gene-small molecule associations by differential expression of gene following small molecule perturbation
Measurement: gene expression by L1000 assay

Increased expression (14):
IGFBP4, KLRK1, 1060P11.3, PDZK1IP1, PCK2, SLC7A11, GARS1, PHGDH, STEAP1, SORD, PSAT1, CLIC4, YARS1, ASNS

Decreased expression (6):
FBN2, KCTD12, DMD, TFAP2A, EFEMP1, CADM1
